CPC006 A673 6H-tg101348-11.1
Homo sapiens, Enrichr library LINCS L1000 Chem Pert

Set type: genes differentially expressed after treatment with a drug or compound
Resource: https://clue.io/

Up-regulated or higher (81):
- ACKR4 (atypical chemokine receptor 4)
- ACTB (actin beta)
- ADAM28 (ADAM metallopeptidase domain 28)
- ADAP1 (ArfGAP with dual PH domains 1)
- ADRA1A (adrenoceptor alpha 1A)
- ALG12 (ALG12 alpha-1,6-mannosyltransferase)
- ANGPT2 (angiopoietin 2)
- AOX1 (aldehyde oxidase 1)
- APMAP (adipocyte plasma membrane associated protein)
- ARHGAP28 (Rho GTPase activating protein 28)
- ARSD (arylsulfatase D)
- ASGR2 (asialoglycoprotein receptor 2)
- ATXN2L (ataxin 2 like)
- BAIAP2 (BAR/IMD domain containing adaptor protein 2)
- BAP1 (BRCA1 associated deubiquitinase 1)
- BLOC1S1 (biogenesis of lysosomal organelles complex 1 subunit 1)
- C1QA (complement C1q A chain)
- C6orf47 (chromosome 6 open reading frame 47)
- CA12 (carbonic anhydrase 12)
- CALHM2 (calcium homeostasis modulator family member 2)
- CAPN10 (calpain 10)
- CCND2 (cyclin D2)
- CD93 (CD93 molecule)
- CDC14B (cell division cycle 14B)
- CDKN2A (cyclin dependent kinase inhibitor 2A)
- CLEC4A (C-type lectin domain family 4 member A)
- COPS8 (COP9 signalosome subunit 8)
- CUL4B (cullin 4B)
- DECR2 (2,4-dienoyl-CoA reductase 2)
- DIPK2B (divergent protein kinase domain 2B)
- DSG2 (desmoglein 2)
- DYNLL1 (dynein light chain LC8-type 1)
- EI24 (EI24 autophagy associated transmembrane protein)
- ENPP1 (ectonucleotide pyrophosphatase/phosphodiesterase 1)
- ETF1 (eukaryotic translation termination factor 1)
- GPER1 (G protein-coupled estrogen receptor 1)
- HAX1 (HCLS1 associated protein X-1)
- HESX1 (HESX homeobox 1)
- HLA-DRA (major histocompatibility complex, class II, DR alpha)
- HLTF (helicase like transcription factor)
- HNRNPA3 (heterogeneous nuclear ribonucleoprotein A3)
- IDUA (alpha-L-iduronidase)
- IFT81 (intraflagellar transport 81)
- IGHM (immunoglobulin heavy constant mu)
- IL16 (interleukin 16)
- ITCH (itchy E3 ubiquitin protein ligase)
- JUN (Jun proto-oncogene, AP-1 transcription factor subunit)
- KCND3 (potassium voltage-gated channel subfamily D member 3)
- LMX1B (LIM homeobox transcription factor 1 beta)
- LOXL1 (lysyl oxidase like 1)
- MAP2K2 (mitogen-activated protein kinase kinase 2)
- MBNL1 (muscleblind like splicing regulator 1)
- MEIS3P1 (Meis homeobox 3 pseudogene 1)
- MIF (macrophage migration inhibitory factor)
- MMP1 (matrix metallopeptidase 1)
- MSX1 (msh homeobox 1)
- NAXD (NAD(P)HX dehydratase)
- NBR1 (NBR1 autophagy cargo receptor)
- NCR3 (natural cytotoxicity triggering receptor 3)
- NEU2 (neuraminidase 2)
- NOTCH1 (notch receptor 1)
- NRP1 (neuropilin 1)
- P4HA2 (prolyl 4-hydroxylase subunit alpha 2)
- P4HTM (prolyl 4-hydroxylase, transmembrane)
- PPFIBP2 (PPFIB scaffold protein 2)
- PPIA (peptidylprolyl isomerase A)
- PRPF4 (pre-mRNA splicing tri-snRNP complex factor PRPF4)
- PTMA (prothymosin alpha)
- PUS7L (pseudouridine synthase 7 like)
- PWP1 (PWP1 homolog, endonuclein)
- RASGRF1 (Ras protein specific guanine nucleotide releasing factor 1)
- SPR (sepiapterin reductase)
- TCF12 (transcription factor 12)
- TJP1 (tight junction protein 1)
- TMEM230 (transmembrane protein 230)
- TNFRSF25 (TNF receptor superfamily member 25)
- TOR3A (torsin family 3 member A)
- ZWILCH (zwilch kinetochore protein)
- ZWINT (ZW10 interacting kinetochore protein)
- ZXDB (zinc finger X-linked duplicated B)
- ZXDC (ZXD family zinc finger C)

Down-regulated or lower (69):
HSPB1 SGF29 HSD17B11 NALF1 BDKRB2 CA4 NUSAP1 DNAJC9 AP3S2 HBB BCR CBS COCH NUS1P3 CNDP2 RFX5 CLEC7A BABAM2 LPAR2 ASAH1 IGF1R KIAA0485 UBE3C NPR2 RAI14
CD7 CACNA1I FHL1 ATP6V1D RECK FN1 KRT10 SH3BP5 PROS1 KRT13 PTPRK MTCL1 TP53BP2 CPNE6 JADE2 FEZ2 STXBP1 DKC1 ZNF862 CALU TP53BP1 ITFG2 MNAT1 CMAS PPP1R14B
HDAC6 FAM149B1 MAU2 BID ARL4A ENDOU HTR3A ADGRB3 EIF5A BPHL GMDS ARFRP1 HDC CHD7 CAPG DMP1 ATP6V1C1 ADAMTS7 ARHGAP33
